Gene list: CPC005 A549 6H-ki 8751-10.0
Species: Homo sapiens
Database: Enrichr library LINCS L1000 Chem Pert
Set type: genes differentially expressed after treatment with a drug or compound
Resource: https://clue.io/

Up-regulated or higher (116):
DCUN1D4, CLDN7, GABRB3, AASS, HNRNPA3, EHD2, ACTG1, PHKB, EDEM3, GNAI3, SMNDC1, EMC7, CHD8, DHPS, FAIM, GJB5, MELK, EZH2, CYLD, CD6, AK2, HSPH1, HSP90B1, BTF3P11, CCL25,
CNTN1, TCP10L3, ADH5, CEP68, ZNF586, FOXC2, ATP2B2, BTF3, ASRGL1, JUN, ASMT, CROCC, PPIL2, COL8A2, YJU2, PKP3, HCFC2, UBE2C, ARHGAP33, BMP7, DLEC1, GLP2R, DGCR11, TBC1D1, HOMER2,
HSD17B11, PTK2B, SIRT3, MPC2, NREP, CEP72, MAIP1, ASIC2, IGHM, ADRB3, CLU, CD44, HNF4G, CDH3, ARHGAP35, ATP5F1D, PHGDH, CEP76, CRBN, DDX28, ARID5B, ENSA, SYK, C5, ANP32A,
INF2, BIRC3, MIA2, EN1, GULP1, CCR9, ATXN10, CACNG4, ITGA4, NOS3, AKR1C2, CD84, CYP2A7, CORT, BAP1, COPZ2, ESR1, LAX1, BSPRY, JPT2, LAP3, BCKDK, HEMK1, MNAT1, NPRL2,
DICER1, NABP1, REEP5, DNMT3L, ARHGAP28, FBXL12, CHMP4A, DYRK1A, ZC3H7B, AQP1, CACNG5, C11orf71, H4C4, UTP14A, SLC5A6, P4HTM

Down-regulated or lower (33):
- HUNK (hormonally up-regulated Neu-associated kinase)
- PEA15 (proliferation and apoptosis adaptor protein 15)
- WASHC3 (WASH complex subunit 3)
- DPY19L2P2 (DPY19L2 pseudogene 2)
- RRN3 (RNA polymerase I transcription factor RRN3)
- CLEC11A (C-type lectin domain containing 11A)
- ATP5MG (ATP synthase membrane subunit g)
- ITGB4 (integrin subunit beta 4)
- KNOP1 (lysine rich nucleolar protein 1)
- SNX11 (sorting nexin 11)
- DNPH1 (2'-deoxynucleoside 5'-phosphate N-hydrolase 1)
- PRG4 (proteoglycan 4)
- VPS51 (VPS51 subunit of GARP complex)
- AKTIP (AKT interacting protein)
- IFNW1 (interferon omega 1)
- CORO1A (coronin 1A)
- KEAP1 (kelch like ECH associated protein 1)
- HTR1A (5-hydroxytryptamine receptor 1A)
- CD164 (CD164 molecule)
- VAT1 (vesicle amine transport 1)
- DENR (density regulated re-initiation and release factor)
- PTPRC (protein tyrosine phosphatase receptor type C)
- HUS1 (HUS1 checkpoint clamp component)
- ADCK2 (aarF domain containing kinase 2)
- DUSP7 (dual specificity phosphatase 7)
- FGA (fibrinogen alpha chain)
- CEP135 (centrosomal protein 135)
- KCNQ2 (potassium voltage-gated channel subfamily Q member 2)
- CHL1 (cell adhesion molecule L1 like)
- CDIP1 (cell death inducing p53 target 1)
- BPESC1 (blepharophimosis, epicanthus inversus and ptosis candidate 1)
- KCND3 (potassium voltage-gated channel subfamily D member 3)
- TSR3 (TSR3 ribosome maturation factor)
